Gene set: CRCGN014_HEPG2_3H:D10
Species: Homo sapiens
Database: Harmonizome dataset Carcinogenome Chemical Perturbation Carcinogenicity Signatures
Description: toluene diisocyanate 40.8 um perturbation at 3 h in HEPG2 (Carcinogenome)
Set type: small molecule perturbation
Association: gene-small molecule perturbation associations by differential expression of gene following small molecule perturbation
Measurement: gene expression by L1000 assay

Increased expression (20):
NR1H2, DNAJB2, ABCC5, STIMATE, CLPX, BACE2, HOXA10, SFTPB, SLC35A3, CHN1, CCNF, TIMM22, TIMM17B, MEST, HOXA10-HOXA9, MAGI1, GNAI1, MAP7, PRKCH, AP2S1

Decreased expression (11):
PCNA, LDHD, ZNF586, CCNB2, THAP11, YTHDF1, CDC20, SLC25A13, SLC7A5, PLEKHJ1, PRPF4
